Organism: Rattus norvegicus
Source: Enrichr library Drug Perturbations from GEO
Set type: genes differentially expressed after treatment with a drug or compound
Resource: http://www.ncbi.nlm.nih.gov/geo/

Up-regulated or higher (388):
A2m, Abca8a, Abi3bp, Ackr3, Acta1, Actn3, Actr2, Adamts1, Add1, Add3, Afap1l2, Akap12, Aldh1a1, Anp32b, Ap1ar, Ap2m1, Apod, App, Arf4, Arl8a, Arpc1b, Arpc3, Arsb, Atp2a1, Atp5pf,
Atraid, B4galt6, Bgn, Bnc2, Bsg, Bzw1, C1galt1c1, C1r, C1s, Calm2, Calr, Calu, Cavin2, Ccn2, Ccn3, Ccnd1, Cd200, Cd48, Cd59b, Cd63, Cdc50a, Cdkn1b, Cebpz, Cfh, Cfl1,
Cfl2, Cgnl1, Ckm, Cldn1, Clic1, Clic4, Clu, Cmpk1, Cntf, Col15a1, Col16a1, Col3a1, Col5a2, Col8a1, Col8a2, Col9a1, Cox6a1, Cox6c, Cp, Cpe, Cpxm2, Crabp2, Crim1, Crip1, Csrp1,
Ctnna1, Ctsh, Cul1, Cxcl14, Cyp2s1, Dars1, Dcn, Dhh, Dnm1, Dstn, Dusp6, Dync1i2, Dync1li2, Dynlrb1, Ecm1, Eef1b2, Efemp1, Egr1, Eid1, Eif4g2-ps1, Emp1, Eno3, Entpd2, Epas1, F3,
Fads1, Fam120a, Faxdc2, Fbn1, Fgl2, Fhl1, Fhl2, Flna, Flnb, Flot1, Fn1, Frmd6, Fstl1, Ftl1, Fxyd6, G6pd, Gabra1, Gas7, Gatm, Gbp2, Gfap, Gja1, Glud1, Gng2, Gpc1,
Gpc3, Gpc4, Gpm6a, Gpm6b, Gpx1, Gsn, Gsta1, Gstm1, Gstp1, H19, H3f3b, HBA1, Hbb-b1, Hbegf, Hes1, Hmgb1-ps33, Hnrnpa0, Hnrnpa2b1, Hnrnpa3, Hnrnpk, Hnrnpu, Hprt1, Hsp90b1, Hspa2, Hspa5,
Htra1, Id1, Id3, Ids, Ifitm1, Ifitm2, Ifitm3, Ifngr1, Igfbp6, Igfbp7, Igsf11, Il33, Inmt, Iqgap1, Itgb1, Itgbl1, Itpr1, Ivns1abp, Klf5, Kpna4, Krt19, Ktn1, Lamb2, Lamc1, Lamp2,
Lasp1, Lats1, Lbh, Ldha, Lgals3, Litaf, Lmbrd1, Lmna, LOC100362049, LOC100362824, LOC100910776, LOC100910973, LOC100912086, LOC100912727, Rpl37a-ps12, Zfp326, Tcim, Arln, Lrrc58, Lrrc8d, Lum, Lyz2, Marcks, Matn2, Mdfic,
Mfap5, Mgp, Morf4l2, Msn, mt-Nd1, Myadm, Myh2, Myh9, Myl1, Myl11, Myl12a, Myl6, Myoc, Naca, Nckap1, Ncoa4, Nedd4, Nid2, Nme2, Nop10, Nptn, Nqo1, Nr1d1, Nr1d2, Nr2f1,
Nucleolin, Nudt4, Odc1, Ogn, Omd, Nupr1, Pcp2, Pdap1, Pdia3, Pdia6, Pdlim1, Pfn1, Pgk1, Pgrmc1, Pik3r1, Pkm, Plagl1, Plat, Plk2, Plp1, Plpp1, Pls3, Plxnb2, Pon2, Ppia,
Ppp1cb, Ppp1r2, Psmb1, Ptgds, Ptn, Pum2, Pvalb, Qki, Rab18, Rab1a, Rbm3, Rbx1, Rcn2, Rcn3, Reck, Reep3, Reln, Erbin, Rhoa, Rnasek, Rpl12, Rpl13a, Rpl15, Rpl18, Rpl21,
Rpl22l1, Rpl26, Rpl27, Rpl36a, Rpl38, Rpl4, Rpn2, Rps11, Rps14, Rps18, Rps19, Rps2, Rps21, Rps25, Rps28, Rps3, Rps4x, Rps5, RT1-T24-4, Rtf2, S100a11, S1pr3, Sat1, Sbspon, Scd,
Scn7a, Sdc2, Sdc4, Sdcbp, Sec23a, Selenof, Selenom, Selenot, Sema3c, Septin2, Septin7, Serbp1, Serinc1, Serinc3, Serping1, Sfr1, Sfrp4, Sfrp5, Sh3bgrl, Sh3bp5, Shisa3, Shroom2, Skil, Skp1, Slc12a2,
Slc16a1, Slc25a3, Slc2a1, Slc38a2, Slc39a1, Slc44a2, Snap25, Socs5, Sostdc1, Sparcl1, Spcs3, Spp1, Spry2, Sptbn1, Stat3, Steap4, Sult5a1, Sumo2, Tacc1, Taf13, Tagln, Tagln2, Tax1bp1, Tceal9, Tfpi,
Tfrc, Tgfbi, Thbs4, Timp1, Tma7, Tmem47, Tmem50a, Tmod3, Tmsb10, Tnc, Tnfrsf1a, Tnnc2, Tnni2, Tnnt3, Tnxb, Tpi1, Tpm1, Tpm2, Tppp3, Tpt1, Trappc3, Tspan7, Tspyl1, Tubb2b, Uba3,
Ubc, Ube2d3, Ube2e3, Ubr1, Vcl, Vit, Wdr1, Wfdc1, Wsb1, Ybx3, Ywhae, Ywhaq, Zdhhc20

Down-regulated or lower (212):
Acaca, Acly, Acsl1, Acss2, Adipoq, Agt, Akr1b1, Aldh2, Aldh6a1, Amotl2, Angptl4, Anpep, Aqp7, Arhgef10, Arpc1a, Art3, Atp5f1b, Atp5f1e, B2m, Bcas1, Bean1, Bicd2, Btg1, C1qa, C1qb,
C4a, C7, Ca3, Ccdc6, Ccdc80, Cd36, Cd74, Cd81, Cdo1, Ces1d, Cfd, Chchd2, Cidec, Clec10a, Clic2, Clk1, Cmtm5, Cnmd, Col1a1, Col1a2, Col2a1, Col4a1, Col4a2, Col9a3, Cryab,
Cst3, Ctnnal1, Cyb5a, Cyb5r2, Cyp51, Dbi, Dbnl, Ddah1, Ddit4, Dgat2, Dhcr24, Dhcr7, Dpt, Dusp15, Dynll1, Eef2, Egfl8, Ehbp1, Eif1, Elovl1, Elovl6, Emid1, Epdr1, Evi5, Fa2h,
Fabp4, Fasn, Fat1, Fcna, Fdft1, Fdps, Fez1, Fndc1, Fth1, Fut8, G0s2, Gnas, Gpd1, Gpx2, Gpx3, Hmgcr, Hmgcs1, Hmgn3, Hspa12a, Hspa1b, Hspa8, Idi1, Igf1, Insig1, Iqsec1,
Itprid2, Kcna2, Ldhb, Lgals1, Mrps6, Eef1a1l2, Zfp106, Lpl, Mag, Mal, Mapk8ip1, Marcksl1, Mbp, Metrnl, Mgll, Mgst1, Mid1ip1, Mlip, Mllt11, Mobp, Mpz, Mrap, Msmo1, mt-Co1, mt-Co2,
mt-Cytb, mt-Nd2, mt-Nd3, Mt3, Mtch1, Mvb12b, Myh11, Ndrg1, Ndrg4, Ndufb3, Nefh, Net1, Nnat, Nsdhl, Pacs2, Papss1, Paqr6, Pck1, Pea15, Pebp1, Plaat3, Plcb1, Plekha4, Plin4, Pllp,
Pmp22, Pmvk, Pnpla2, Postn, Prkar2b, Prnp, Prx, Psat1, Ptges3, Rarres2, Rbp4, Rbp7, Retsat, Cfap410, Rhob, Rpl18a, Rpl27a, Rpl32, Rpl5, Rpl9, Rps15a, Rps23, Rsrp1, RT1-Da, S100a3,
S100b, Saraf, Selenow, Sema3b, Serpina3n, Serpine2, Slc25a1, Slc6a8, Slco3a1, Sncg, Snn, Snrpd2, Sparc, Sqle, Srrm2, Sun2, Svip, Tcn2, Tecr, Thrsp, Tm7sf2, Tmbim6, Tmem59, Tprg1l, Trarg1,
Tril, Tsc22d3, Tspan17, Tuba1c, Tubb2a, Tubb4b, Txnip, Ugt8, Vim, Wdfy2, Xdh, Zfp36l1

Set: acrylamide 6579 rat GSE29004 sample 3109
Study: GSE29004
